Silenced gene: BIRC5
Species: Homo sapiens
Database: CM4AI KOLF21J CRISPRi Gene Perturbation Atlas, Harmonizome

Up-regulated genes (490):
EIF1AD, FAM184B, HTRA1, FAM162B, LEMD2, TCTA, PKLR, FANCF, PDE10A, NSUN2, TLL2, ATR, ATP6V0E2, TMEM50B, KCTD6, EVA1A, RUNX1, CREB3L4, SLC35F4, CSTF2T, SLC22A2, SPDYE17, EFHC2, AFG2B, CA1,
NOL6, NUBP2, CEP104, HCN4, OGDH, ICA1L, SLC2A10, LOC730098, LINS1, SMAD7, PGGHG, ZNF678, THEM6, MEF2C, HECTD3, ZNF574, ZNF606, SMN1, ZFR2, FSBP, TRO, PHKG2, PLK3, OR52P1, PYGO2,
ERG, TFR2, PUS7, FGF14, RAPGEFL1, ZNF592, DHRS13, INCA1, PID1, GPBP1L1, EYA2, ANKRD30BL, AK5, EEF1A1, EDEM3, FGD3, NCSTN, RNF19A, PACS2, LDB3, AGMAT, ENAH, MIOS, PWWP2B, ZNF623,
HSPA4L, ZBTB41, MLKL, PLPPR3, MATN3, ALX4, ITGA11, CCDC39, RAI1, GPR158, ABCA5, MTNR1A, MXRA7, TMEM214, MGAT4A, FOXP2, C16orf89, C19orf47, TNC, RAB3A, SH2D1B, EVA1B, METAP1D, TSHR, YBX1,
NODAL, GABRG3, FER, EGFR, CDH4, NEXN, CER1, IKZF1, BTK, LYG2, ALKBH1, RNF112, SACK1E, FGF16, BTBD6, EEF1AKMT4, TMEM54, VIL1, FIGNL2, ZNF442, RHBDL2, ACYP2, DMGDH, E2F2, HDAC11,
IGHMBP2, SPMIP9, FKBP14, REEP4, ZBTB45, RAB6B, HES4, INA, MSI1, PLA2G12A, HAUS4, GPR19, COG1, CDH2, BTBD18, HTR1D, COLEC12, RUNDC3B, LHX4, TTLL7, CADM4, CFAP96, NGF, TMEM59L, ERLIN1,
FADD, TAGLN, U2AF1L4, CES2, SPAG4, RAB4B, SLC15A3, RPA4, DLG4, MYT1L, MAZ, LAPTM5, SGK1, BABAM1, POLR3GL, TSPAN7, SNAP29, SNX8, ZNF773, CAMLG, MAP4K1, GLT8D2, RUMY4, HFE, PIGC,
MALL, MAF, ARSD, PTPN13, NKAIN2, POLR3F, TIGD1, SPDYA, MOV10, PPP1R3D, BTBD8, PCBP4, GAL3ST3, HMGCS1, ST3GAL1, ST8SIA6, HPSE2, PRORP, FREM1, SLC7A9, BCL6, RFX4, RPS6KA1, NAT9, SETD1B,
GPATCH1, ZNF780A, SOSTDC1, FAM174B, RGPD5, CDH7, TOMM40L, SFI1, SPSB1, MICOS13, PLEKHA2, TTLL3, SPATA2L, ARMC7, RPS6KA6, ALKBH3, EFNA1, CDC42EP5, C18orf54, STAMBPL1, SEMA3C, EFS, UFM1, DGAT1, RNF207,
FAM131B, SP6, NDUFS5, MAPKAPK2, ZNF350, LFNG, CTXN1, RBBP5, WHR1, TLCD3A, RASSF7, FDFT1, QTGAL, TMEM109, WNK4, NAALADL2, ZNF689, TMEM92, PTGDS, COL5A3, DNER, DCLK2, KCNA2, SLCO5A1, PLEKHG5,
PGBDF, RNASET2, SERAC1, CAMTA2, RFXAP, PGBD4, GABRP, ZNF594, SMAP2, MICB, ETNPPL, EYA4, DDIT4, ARMCX6, SIK1, LYG1, AKR1C3, DNAH7, ETNK2, ADGRL4, TDRD3, ZNF793, ZSCAN32, CPQ, TRIM36,
ZNF844, BRPF1, PPP2R5B, NPSR1, CAMSAP3, MME, RNF139, SENP3, TBC1D26, H2BC26, RNPEPL1, ENDOG, FGF19, RPS6KB2, VASH1, TEX14, ZNF224, USHBP1, SCAND3, GPR18, FRRS1L, FOSL1, RNF31, ENPEP, CLCN7,
DDIT4L, ARHGEF33, TRPC4, SURF1, TBC1D8B, RHBDD2, TMEM186, DCAF4, ZNF317, SERHL2, MYOF, CTSB, BICRA, FBXL3, NEK8, BMP7, UQCC4, CWC25, TMC6, PINLYP, PLEKHA1, DIMT1, DYRK1A, C2orf92, NRL,
FRMD3, ATP2A3, RPRML, PPP1R26, MTERF3, SULT4A1, EFHD2, ZKSCAN8, MBTPS2, GPC1, IL20RA, RASL10B, XKR8, DNAI3, FAM156A, LRRC8D, ENPP2, RPGRIP1L, ZNF777, KIF26B, KRTAP13-4, C1orf50, CILP2, HIRIP3, C3orf49,
APBB3, ZNF48, P2RX4, FLT3, LZTFL1, TMEM9, TIE1, AEBP1, JPH3, TMEM163, ITSN2, OTX1, ADCY2, ANKAR, SLC22A1, MYOT, ESYT3, SLC67A1, PSPN, TNS1, PHKG1, CNPPD1, TK2, HSF2, NECAB2,
PROCR, NOL9, CIMAP3, SLC25A38, EEF1A2, MMP14, KCNS3, OSBPL8, CD74, PLP2, H2BC21, CLDN23, ITGA3, PPFIA2, CCDC120, GCNA, RBSN, RBM48, GTF2H2C, ZDHHC15, G6PD, TAPBPL, MYH7B, FAM217A, PPT2,
BRAP, ACSF2, CA7, TMEM114, RBAK, GPR20, ZNF391, HTR4, NOX1, UGGT2, JAGN1, CDC42EP2, CRB2, GLRA3, PBLD, CLCN4, GPA33, SH3BP5, INTS6L, FHIP1B, SPSB3, LPAR1, KTI12, CDPF1, RTL6,
MAP9, REL, TAB1, ATAT1, VIPR1, C9orf40, EVA1C, SLC25A34, REPS2, AMER1, SMIM10, PKP3, SPMAP2L, ALKBH8, EHD3, SLC5A9, ZYG11A, CHPF2, TRIQK, KIF21B, ACMSD, NAPEPLD, RPS29, TMSB10, TOGARAM1,
ZHX3, SMAGP, KLHL11, LPIN3, RASGRF2, FCGBP, LRFN5, H3C8, NSMAF, MEX3D, AMMECR1L, RASIP1, PTCD1, PANO1, H2AC4, GRAMD4, NMI, DBP, IGFLR1, ITGB1BP2, CCDC28A, SLC16A14, SPDYE10, ZNF624, PVALEF,
TSPOAP1, FBLN2, FAM186B, COL12A1, EPAS1, CRIPT, PRRG2, ZNF568, MAPKAP1, ADGRG5, ELMO2, ANGPTL1, YRDC, ZBED3, TLK1
